AX-15836
Homo sapiens, Enrichr library LINCS L1000 Chem Pert Consensus Sigs

Set type: genes differentially expressed after treatment with a drug or compound
Resource: https://maayanlab.cloud/sigcom-lincs/#/Download

Up-regulated or higher (243):
ADD3, HILPDA, TIMM8B, RAB5IF, RTN4, ASPM, ARPC5, COL9A3, HOXB7, FAM111A, LRRC17, ANKMY2, CARHSP1, ADD1, ADIRF, CHAC1, DIAPH1, TM4SF1, SPATA20, LRP8, TMEM126B, PRSS3, NFU1, COL1A2, CAV2,
DHRS2, VCL, CEACAM5, TXNDC9, CPE, EEF1A2, SLPI, GGH, ANXA4, CD40, ZNF395, CEACAM6, CDKN2C, C4BPB, ALCAM, NEDD4, PAN2, ID4, CEP68, EGLN3, DUOX2, TPK1, PRKAR2B, KIF11, SFN,
EMP2, AKAP7, BEX1, SLC35G2, CD200, LYPD1, DNAJA3, FLG, PLA2G2A, HOXC6, NECTIN3, HMMR, PAK2, SC5D, CNPY3, TMSB15A, NR4A2, CASP10, LPL, UCP2, MX1, UGCG, SLC75A1, AAMDC, STUB1,
NPTX1, PPP3CA, TUBB6, TUBA1A, CASP8, NEMP1, GPC3, MYBL1, NDC80, CSNK1A1, SCGN, BEX3, IFI44, IFI6, SNRNP25, TMEM70, TWIST1, ABCC3, PLAAT3, FSTL1, PSMA7, NREP, ADM, TSPAN13, IL11RA,
CADM1, RXYLT1, CRIP2, RBP1, NPY1R, HACD2, UTP3, TRIM36, FRZB, SAMHD1, YWHAB, ITGB1, RRS1, MARCKS, ATP11B, CAV1, KIF14, ESYT1, CYB5A, ID1, MBNL2, PTTG1, PI3, FLRT3, DSTN,
SMYD2, JCHAIN, LY75, SYBU, JPT1, RPN2, TFPI2, TSPAN8, HSPB8, CIDEC, CXCL11, LCMT2, AKR1C3, ARHGAP15, MSANTD2, NIPA2, CD1E, F2RL1, CITED2, NRN1, NLGN4X, KLF2, P3H2, SLC20A1, COL6A2,
LOX, KLK5, TENT5A, ANXA2, UCHL1, HLA-DOB, HS2ST1, CDH2, G0S2, HSPA8, AXL, CD99, ZBTB20, PTTG1IP, ELOVL5, RAPGEF5, NR5A2, FN1, HMGN3, SLCO3A1, KLK7, DSG1, DKK1, TENM3, ADIPOQ,
GATA6, CFI, PRC1, ALG8, IL13RA2, IARS2, NMB, SDF4, REEP1, CEP55, EIF5A, CRIP1, ARHGAP29, AQP3, ZW10, PIGG, ALDH3A2, GAP43, OIP5, GUSB, HPGD, KIF20A, S100A10, KRT1, IFIT1,
PITX2, HSPA1A, KRT2, MSLN, MAPRE1, EPHA2, KRT10, CPB1, BRCC3, SCML1, UGT2B17, LAMC1, S100A7, CLEC2B, IFIT3, RUFY3, ISG15, NMU, MMD, DPYSL3, CPVL, TPX2, ZFPM2, RNASE1, ITPR3,
TCTA, CXADR, PSMA6, NUSAP1, LAPTM4B, SPC25, AREG, LMO3, TACC3, YTHDF1, SLC38A2, DHCR24, HSDL2, MYO1B, ERAP2, ENPP1, COL6A1, STC1

Down-regulated or lower (247):
SOBP, AQP9, RNF130, ACOX2, IFRD2, SPARCL1, SIAH2, PLTP, POMZP3, LMO4, SETBP1, MN1, RNPS1, SH3BGRL, EPS8L2, GABRP, SRC, RAB25, OSR2, EFHD2, BSG, PPM1A, NACC2, PDE1A, MLF1,
SLC39A8, NPM3, TNS3, TRPS1, CPS1, SLC4A1, HLA-DQA1, GPNMB, EHF, PRDX1, PTGIS, NOP53, GPX1, KRT7, GLUL, MAF, AK4, PIK3R1, PLAG1, TIMM9, RYBP, MSH6, ATXN1, GRIA2, RGCC,
ADAMTSL3, JARID2, SLC27A5, ZFP36L1, RPL36, NAP1L3, RPL14, PNMA8A, ACAA1, YBX3, GZMK, R3HDM4, PEG3, SLC24A3, MICAL2, ATP6V1B2, MBP, PROM1, BASP1, DIPK1A, CD9, NFATC3, UFC1, IL6, AGR2,
FGF1, SLC16A1, S100P, FUCA1, ZBED2, GNPTAB, CYP1B1, MACROD1, BMP4, IMPDH2, CXCL1, FOSL2, CBX6, KDELR3, PLEKHA5, FGF9, CAPG, VTI1B, PAGE4, SFRP1, S100A9, STAT3, MTMR11, RNF19B, TBL1X,
MUC5B, BCL3, CCNB1IP1, RSL1D1, PLAUR, NBL1, SERPINA1, POU2AF1, INHBA, OLFML2B, MLPH, CRYL1, CLEC11A, MED24, CD163, BLNK, CTSH, UPK1B, PUF60, IL1RN, ABAT, ARG2, VCAN, FBN2, MYO5A,
XPO7, STXBP2, STOM, MT1F, GABARAPL1, MAN1C1, EEF1D, ISLR, MPDZ, ARL8B, CCL5, GNL3, DNAJB9, BCL2A1, CYP4F3, PTPRD, SLC25A37, HERPUD1, PTCH1, CCL18, ZMAT3, FKBP11, C1QA, GCLC, MME,
COL4A5, UAP1, WWOX, SQOR, PRAME, PEX5, PER2, ACSL1, RGS10, LCK, RASGRP1, CCR1, SOD2, RASSF2, HMG20B, TREM1, EYA2, TPM4, COL21A1, CHI3L2, ALDH1A1, RELB, CDK14, MT1X, F5,
SEMA4A, ETHE1, COG7, MTMR4, GALNT12, ABCC5, TNC, FBL, SLC39A14, IL17RB, DEPTOR, C1S, FUT9, HECA, S100A12, FAXDC2, CCL20, BPGM, DHRS7, APOC2, TGM2, KDELR1, PDE8B, PRL, SND1,
DRAM1, ZNF267, A2M, LTF, GPR137B, CD14, SLC7A7, ANO1, ANKRD28, CAPN6, SPOCK1, SAMSN1, IGF2BP3, MS4A1, DMTN, PIAS3, XYLT1, DACT1, RGS13, CXCL5, FTH1, LHPP, ITGA10, FIS1, COL4A6,
PALLD, DNM3, TSPYL5, BBOF1, SERPINF1, TMEM176B, RABGAP1L, ZNF277, CTSB, UQCRH, CCL4, NPC2, COPS7A, AHNAK2, ARHGAP26, SAT1, CCND2, BOP1, FXR1, C1QB, DPP6, SERPINA3
